Gene set: carbenoxolone-4093
Species: Homo sapiens
Database: Harmonizome dataset CMAP Signatures of Differentially Expressed Genes for Small Molecules
Set type: small molecule perturbation
Association: gene-small molecule associations by differential expression of gene following small molecule perturbation
Measurement: gene expression by microarray

Increased expression (99):
- ADAM22 (ADAM metallopeptidase domain 22)
- ADAP1 (ArfGAP with dual PH domains 1)
- AGER (advanced glycosylation end-product specific receptor)
- AIM2 (absent in melanoma 2)
- AOC3 (amine oxidase copper containing 3)
- AQP4 (aquaporin 4)
- ARMCX1 (armadillo repeat containing X-linked 1)
- ASAP3 (ArfGAP with SH3 domain, ankyrin repeat and PH domain 3)
- BCAM (basal cell adhesion molecule (Lutheran blood group))
- CA9 (carbonic anhydrase 9)
- CACNA2D1 (calcium voltage-gated channel auxiliary subunit alpha2delta 1)
- CCR7 (C-C motif chemokine receptor 7)
- CD33 (CD33 molecule)
- CEACAM5 (CEA cell adhesion molecule 5)
- CHD5 (chromodomain helicase DNA binding protein 5)
- CHRNA1 (cholinergic receptor nicotinic alpha 1 subunit)
- COBL (cordon-bleu WH2 repeat protein)
- COL19A1 (collagen type XIX alpha 1 chain)
- CPZ (carboxypeptidase Z)
- DHX34 (DExH-box helicase 34)
- EDA (ectodysplasin A)
- EFS (embryonal Fyn-associated substrate)
- ERC1 (ELKS/RAB6-interacting/CAST family member 1)
- ERP44 (endoplasmic reticulum protein 44)
- ESR2 (estrogen receptor 2)
- ESRRG (estrogen related receptor gamma)
- FOXP3 (forkhead box P3)
- FRMD8 (FERM domain containing 8)
- FUT3 (fucosyltransferase 3 (Lewis blood group))
- FZD10 (frizzled class receptor 10)
- GABRQ (gamma-aminobutyric acid type A receptor subunit theta)
- H2BC14 (H2B clustered histone 14)
- HBB (hemoglobin subunit beta)
- HOXD13 (homeobox D13)
- HPSE2 (heparanase 2 (inactive))
- HTR5A (5-hydroxytryptamine receptor 5A)
- IDI2-AS1 (IDI2 antisense RNA 1)
- IGHG1 (immunoglobulin heavy constant gamma 1 (G1m marker))
- IHH (Indian hedgehog signaling molecule)
- INS (insulin)
- INTS15 (integrator complex subunit 15)
- ITGB8 (integrin subunit beta 8)
- KLK12 (kallikrein related peptidase 12)
- KRT16 (keratin 16)
- KRT24 (keratin 24)
- LAMB4 (laminin subunit beta 4)
- LILRB3 (leukocyte immunoglobulin like receptor B3)
- LSP1 (lymphocyte specific protein 1)
- MAGEB2 (MAGE family member B2)
- MEGF6 (multiple EGF like domains 6)
- MSX2 (msh homeobox 2)
- MTHFR (methylenetetrahydrofolate reductase)
- MTMR7 (myotubularin related protein 7)
- MYBPC3 (myosin binding protein C3)
- MYH14 (myosin heavy chain 14)
- MYH2 (myosin heavy chain 2)
- N4BP2L2-IT2 (N4BPL2 intronic transcript 2)
- NFATC4 (nuclear factor of activated T cells 4)
- NOX3 (NADPH oxidase 3)
- NPC1 (NPC intracellular cholesterol transporter 1)
- NR2E3 (nuclear receptor subfamily 2 group E member 3)
- NTM (neurotrimin)
- OPRM1 (opioid receptor mu 1)
- P2RY4 (pyrimidinergic receptor P2Y4)
- PEX16 (peroxisomal biogenesis factor 16)
- PHOX2A (paired like homeobox 2A)
- PICALM (phosphatidylinositol binding clathrin assembly protein)
- PIK3IP1 (phosphoinositide-3-kinase interacting protein 1)
- PKLR (pyruvate kinase L/R)
- PMFBP1 (polyamine modulated factor 1 binding protein 1)
- PPFIBP2 (PPFIB scaffold protein 2)
- PRB3 (proline rich protein BstNI subfamily 3)
- PRKAR1B (protein kinase cAMP-dependent type I regulatory subunit beta)
- PROX1 (prospero homeobox 1)
- RFX2 (regulatory factor X2)
- RMND5A (required for meiotic nuclear division 5 homolog A)
- RPRM (reprimo, TP53 dependent G2 arrest mediator homolog)
- SARM1 (sterile alpha and TIR motif containing 1)
- SCAPER (S-phase cyclin A associated protein in the ER)
- SCN2B (sodium voltage-gated channel beta subunit 2)
- SCNN1A (sodium channel epithelial 1 subunit alpha)
- SIGLEC6 (sialic acid binding Ig like lectin 6)
- SLA (Src like adaptor)
- SLAMF7 (SLAM family member 7)
- SOX10 (SRY-box transcription factor 10)
- SOX5 (SRY-box transcription factor 5)
- SPICE1 (spindle and centriole associated protein 1)
- SPINK5 (serine peptidase inhibitor Kazal type 5)
- SYDE1 (synapse defective Rho GTPase activating protein 1)
- SYNPO2L (synaptopodin 2 like)
- TBL1Y (transducin beta like 1 Y-linked)
- TLX2 (T cell leukemia homeobox 2)
- TM4SF20 (transmembrane 4 L six family member 20)
- TMLHE (trimethyllysine hydroxylase, epsilon)
- TNKS (tankyrase)
- TRPC7 (transient receptor potential cation channel subfamily C member 7)
- VAX2 (ventral anterior homeobox 2)
- VWA5A (von Willebrand factor A domain containing 5A)
- YIF1B (Yip1 interacting factor homolog B, membrane trafficking protein)

Decreased expression (96):
ZNF415 IL15RA OXCT2 OR12D2 NT5E SAMD9 ATG10 RNPEPL1 GMPR NGF HIRA CHRNA9 CNTNAP3B EPPK1 TFDP3 ZNF268 PRPH ASTN1 FKBP5 CLIC3 PRSS53 FAAP100 ZNF778 GABBR1 KIFC1
PLEKHF1 AMDHD2 CD79B H2BC15 IL33 CYB5R2 SOD3 HOXA6 SELL EXO5 IFI6 FBXO31 SYNPO INO80D GEMIN8 ZNF219 S1PR1 GRM4 GPR19 OR1D2 LRRC2 LUM DLK2 EMSY SERPINI1
TRAC PAIP2B SSTR4 SLC9A2 NECTIN2 EFNA3 DEPTOR ERN2 PRSS12 THBS3 ZNF76 TSPAN2 KCNS1 LMTK1 RHOBTB2 BDKRB1 RBFOX1 LOC390998 LTC4S KANSL1L LOC257152 GSTCD DLL3 TSGA10 MTSS2
PLA2G1B ZNF280A PALMD ST3GAL5 RFPL3 PLEKHB1 FGL1 ZNF549 PODXL2 CAMKMT FKBP10 GNA14 ARHGAP10 EDN1 QSER1 ARHGAP22 PLEKHO1 THSD4 NOL10 RUSC2 TMEM212
